CRCGN016_MCF10A.TP53.M_24H:F14
Homo sapiens, Harmonizome dataset Carcinogenome Chemical Perturbation Carcinogenicity Signatures

thiram 33.32 um perturbation at 24 h in MCF10A.TP53.M (Carcinogenome)

Set type: small molecule perturbation
Association: gene-small molecule perturbation associations by differential expression of gene following small molecule perturbation
Measurement: gene expression by L1000 assay

Increased expression (1000):
COMP, CEMIP2, ID2, KIT, HSPA1A, MAPKAPK5, CADM1, STK10, CXCL2, PMAIP1, GADD45B, NUP93, SART1, WIF1, EGR1, HMOX1, FOS, PPP1R15A, TRIB1, MCOLN1, CEP131, GATA2, CSTF2, H2BC3, NR5A2,
GAD1, ZNF423, CFAP298, UGDH, CRELD2, SMN2, OSGEP, FOSB, MOK, HAUS6, CTSZ, TEDC2, LILRB5, SKA1, RBFA, CDC45, EBNA1BP2, GUCY2C, DNMT3A, SYTL3, CTAG2, DKK2, UBE2C, DYRK3, PSMC3IP,
HSPA1B, FGF8, AEBP1, EIF5A2, HSPA6, VCPIP1, DLL3, JMJD6, NFKBIB, DKK4, RBM6, SLC16A2, MYLK, H2BC9, IL9, BBS7, GINS3, MYO19, MYBL2, ADAT1, INPP4B, COL6A2, SSTR1, CCRL2, SOD1,
TMEM143, PFKFB3, ST3GAL5, CXCR4, SLC35B1, AIRE, KATNA1, LCN1, GALR2, H3-4, SLC16A8, SH2D2A, MMP3, KANK3, CT55, ZNF532, CCDC134, TUBAL3, DMTF1, TRAIP, JAM3, PTPN21, FRK, FGF20, GPRC5D,
ZSCAN2, AOC2, CBARP, DLX5, MIMS2, GDAP1, ABCB1, ARL14, TBPL1, TSPAN13, CA6, CDH11, ZNF34, DCHS1, PRMT8, LOC122526780, MAP7D3, GPR50, CCL1, BMP8B, CENPQ, RPS6KA6, TNFRSF1B, MMP1, HYAL4,
AMBN, RPAIN, TM4SF20, FTSJ3, FAAP24, LGMN, GAGE1, CASP5, LGALS4, KLHL1, GRM4, HYI, CYP3A5, NMUR1, SDC3, MYO1A, RBM22, FGF22, HOXA3, KLC3, ANKRD40CL, SHH, KCNAB3, CD93, FCGR3B,
DLX6, APOBEC3F, WRAP53, CORIN, ID3, ATXN7L1, GRIK4, C8G, TIMP2, WDR4, PWP2, CLCA1, DLX4, BICRA, CCL15, UBQLN2, ABHD6, E2F2, MUC2, C4A, IFT74, PPP1R13B, SPC25, FBXO24, PPY,
TSPO2, CAPN11, PLA2G2E, ACBD3, SLC9A3, IL2RA, FIP1L1, H2AC4, CNTFR, FZD1, OR2C1, GJD3, GPR176, E4F1, ANGPT2, RAI2, GUCA2B, EMC10, ALKBH1, ILKAP, H2BC4, DRAP1, UVRAG, NAALADL1, WDR46,
ANXA13, TAF12, XRCC4, FOXD2, FCGRT, SBDS, C6orf89, SMIM40, CHRND, MRPL18, SCGN, PAX3, PMCH, MAMLD1, PCDH12, CLDN14, LRCH1, ONECUT2, CXCL3, KIR2DL4, GATA4, CHAF1B, CEP97, GAB2, VSTM4,
TIMM22, THUMPD2, LFNG, PELI1, SLC19A3, RAB3B, PDLIM1, WDHD1, FGF5, PPCDC, RGS9BP, PRDM5, INSL6, CDX4, RAD51B, FOXH1, CDK5RAP2, TXNL4B, CBR3, GNAT2, BZW2, KLF8, RASIP1, SNAP25, RGS16,
GFI1B, STXBP6, PODNL1, TPD52L2, CRISP3, PAGE1, PRMT7, IFFO1, MATN4, EMSY, KIF26B, GNG11, SIGLEC9, IL10, YIPF3, MMP24, KCNMB4, HEYL, CAPN5, WFS1, BAMBI, MRC2, HOXC5, CCKAR, ADIRF,
LRRC3, SCIN, MACO1, ISYNA1, TPH1, SNAI1, UTS2, MMRN2, PAX1, P2RX4, NCAPH2, KLF10, RORB, CPLANE2, WDR25, PHF14, TMEM156, CRIM1, ADAP2, TLX2, CNMD, DYNC1I1, ALAS1, IL22, KCNA10,
POLR3G, GJA3, EMILIN2, TBCCD1, SH2D3C, MTNAP1, ADAMTS2, GBX2, KCNK12, PDK4, CNTNAP3B, H1-5, RPA4, HNRNPM, LCOR, RBM28, POP7, UBE2O, JAK2, H1-1, CMKLR1, ADRA2A, EPHA7, SCARF1, ZRSR2,
PHEX, MMP17, LRRC19, AMH, ABCG2, MCUR1, UGT2B4, NEUROG2, ANKRD11, PAX7, IFNG, HNF4G, KRT12, GLT8D2, UCMA, RNASE7, SLC1A4, CHRNA3, CHST5, SAGE1, TCP11L1, HIKESHI, FGF21, ZNF235, CDKL5,
OR10H1, TRHDE, PSMD2, NUDT9, C3AR1, STEEP1, PPP4R4, EDN2, WRN, BMP2, CHRNE, MEP1B, COL10A1, NCR1, AGRP, HAND1, BTNL8, ALX4, AANAT, HOXD9, SCLY, SPTLC3, KLF6, GNL1, DNAJB1,
CHRNB4, KRTAP2-3, F2RL2, ETS2, BIN3, CHRNA10, COPZ2, MEX3C, HIC2, OMP, ALPK1, ARHGEF40, PPEF1, BMP6, CFAP69, HHLA2, ADAM11, POU3F3, KRT36, GNG13, OLFML1, GPR4, SPATA2L, SSH1, TOMM34,
GALR3, TEX28, PRDM10, H3C7, ABL2, CYP2R1, EIF2B4, CA4, TAL1, ABHD3, GUCA1B, ASB4, ZNF343, FRMPD1, TERT, ARID5B, ZNF682, FSHR, HBA1, PCDHA2, NEUROG3, ST8SIA2, CCDC40, IL19, TESK1,
RFX3, CDH20, FAM193A, CCL3L3, CIRSR, ART4, H1-3, ZNF227, OVOL3, SNW1, PECAM1, NR0B1, TREX2, NUDC, FETUB, FOXL2, STEAP1B, MXRA8, CPA2, ATF3, ARHGAP11A, LONRF3, GPN2, SAMD14, FSCN2,
SSX1, CBLN1, GEMIN7, MSX2, KCNV2, CDKN2AIP, GPER1, NUDT11, KIF25, FOXF2, IFT54, STC1, BRINP3, PHAF1, AMBRA1, OMD, HSFX2, NOX3, PARPBP, CABYR, PRDM9, ATAD5, CRB1, CNTN5, JUN,
ZBTB17, CHST11, KLHL29, SLC25A17, CAVIN1, RCVRN, PCDH17, OR1D4, HNRNPH3, IL3RA, ACVRL1, LBP, FRZB, ZNF668, GNRH2, TRIM10, HYOU1, GPALPP1, CHEK1, FGD6, WNT3, RDH8, TBX3, FANCC, PTHLH,
XCR1, RNF25, CENPO, TM4SF4, FKBP14, ZNF280B, TEX11, CCDC177, SDF2L1, SPATA7, PLCB3, UTP14A, MC3R, QSER1, SOX17, MEF2C, ATXN3, AQP8, SCRT1, LOC102725023, RHD, TSSC4, ADCYAP1R1, CCDC68, CSGALNACT2,
ANKMY1, CCL24, TACR3, IL4, RPGR, INSRR, PCDHGA11, ZNF8, NPY4R2, FAM76A, MIS18A, NHERF4, H2AC7, TRNAU1AP, SPINK4, RCN3, ADRA1B, CALCRL, RGSL1, F13B, CDH12, IL5, GFI1, SH2B3, OSR2,
RXFP3, SAFB, TERF1, RNFT1-DT, STK25, FBXL7, ZNF324B, TFDP3, ESM1, RAB21, KIR2DS2, LUC7L, GTF2A1, MAGEC1, ZNF549, BCOR, RALA, DAAM2, FMOD, ZNF225, ADAMTS9, IL33R, IPO8, MEP1A, LOC124900193,
TEX12, CACNA1B, QPCTL, TCIRG1, GP6, ARR3, SSX2, TRHR, LINC02854, ERG, DOK4, CHRM4, POGLUT2, FHL2, GJA4, ABCC5, TSSK1B, RLBP1, THAP9, P2RX3, CNTN1, FGFR4, BTN1A1, KIR3DL1, PKIG,
CRLF2, MXD1, NRG2, TFF3, DOCK5, GPR68, RAPSN, ZNF654, EDNRA, PILRA, PRRG3, BTNL2, ACTR5, PTPRT, RSF1, RTF2, PDZRN4, TCF7L2, CCL14, DCAF1, AAMDC, CRYBA4, SPTA1, TWIST1, BRSK2,
ZFP69B, SLC25A30, IBSP, PPP4R3B, SEMA6B, FRMD4A, POU3F4, RXRG, AARSD1, NPC1L1, NTN3, CEP152, NEU3, SLC15A1, TSHR, GABRQ, PRKCE, ZNF821, MLLT1, SALL2, PPFIA1, ADORA2A, ALK, TOP3A, ACOXL,
CD72, AFF3, RUNX1T1, CCDC85C, COQ8B, PTGIR, NTN1, TAF13, MBD1, MAPK4, AKR1C4, HTR3B, UPK1A, WDR62, MTNR1A, ICAM2, ZNF550, RNASE12, CDHR5, GAGE8, STMN3, LPXN, SH3PXD2A, PKD2L2, SP4,
AMHR2, AJAP1, SOX1, ASCL2, CELA2B, KERA, CRHR2, SLC36A1, DGUOK, SPATA31A3, COL6A1, IFNA8, MRLN, S1PR5, ARHGAP25, RUSC2, PIAS2, DOT1L, NTRK1, RAG1, LRTM1, SBSPON, CCL23, FOXD3, OR5I1,
KCNJ6, BTNL3, GSC2, PLA2G7, TRAF3IP2, GABRB2, C2CD3, ZNF215, FOXF1, LRRC49, GJD2, AHSA1, TPSG1, GPR75, ITIH1, SPAG8, GABRG3, DGKE, LHX6, RSRC2, TNFRSF25, PCSK1N, ZNF142, GP9, NPBWR2,
SLC28A2, ONECUT1, CASP1, CMAS, SCGB2A2, MMP10, INPP4A, ADGRG3, MAGEA11, PPME1, ADGRB2, PSMD9, KDM4D, KLHL36, FZD8, RAD51D, ANGPTL2, DBF4B, HKDC1, HROB, H1-2, NRG1, CHRNG, GRIA4, CDC6,
ZNF174, MRPS18C, LTBP4, MS4A12, OPN1SW, TMC5, GPKOW, PRAMEF12, LILRB2, ARSL, MOCS1, EFCAB6, PDE5A, COL5A3, HSD17B2, SETD4, ALMS1, H2BC17, PPP2CB, RAD51, MED31, HLX, USP47, NRP2, H2BC15,
VPS33A, LALBA, COL11A1, ZNF331, SIGLEC1, GPATCH1, CDKL1, MYOZ3, BFSP1, SLC4A5, CASS4, ZNF385D, COL2A1, ULBP1, PTTG2, ZBTB39, OR2B6, DKK3, FGF3, SRGN, SOX14, KIR3DL3, MAPKBP1, TOB2, LOC102724023,
IL22RA1, FCAR, ST8SIA4, HOXA6, ASGR1, WRNIP1, SYNGR4, PPEF2, ING1, UGT2B15, NOTCH4, HBB, PTGDR2, MMP25, LUZP4, PRPF3, ZNF75D, H2BC14, SLC5A4, CTRL, SLC17A4, IL1B, SOX18, IMPG2, CD1D,
NXPH3, FN3K, WNT2, MMP19, SSX3, SUV39H2, MLNR, PHOX2A, SPATA17, SWAP70, ZFR2, ZNF516, MTM1, MYH11, MYH13, GPR25, EPHA3, NOVA2, SPARCL1, AIPL1, PDCD1, REG1B, MAGEB3, NMBR, MYCT1,
INHBA, SMR3A, KCNIP1, POU4F3, CIDEA, S1PR2, HMGN5, LEF1, CLXN, IRGC, TBCEL, LMCD1, ANKRD40, IL12A, INCENP, NR4A1, MAPK12, EYA3, TRPC3, IFNA2, IL12RB1, GCM2, TAGLN3, KIF15, SH3BP5,
CTAGE1, FLT4, SIGLEC6, EMILIN1, RAD51AP1, TCF20, ANO2, APOL5, COLQ, SRSF4, CACNA1E, STAB2, INA, DGKG, OR10C1, CASP10, HCN4, ZNF440, ALDOC, PPP3R1, IL9R, KLHL7, RFWD3, TRMT9B, ADCYAP1,
PAF1, THAP3, DEPP1, ALOXE3, ATP8B4, NALF1, TRPC5, HEPH, GADD45A, RBMX2, IFNA1, CDIP1, MFAP3L, SPIN2A, LOC100996750, ADRA1D, PRELP, MC5R, NPVF, HABP2, NIPSNAP3B, TOP3B, MILR1, VSIG10, AOC3,
GIPC2, PNMA8A, CEP112, OR7A10, KCNE1, NRDE2, ZIC4, PAQR3, SYN1, ADGRB1, APOB, MX1, NPHP1, MAP1LC3B, PRAMEF10, ZNF141, PRDM13, HTATSF1, ZNF45, GNB3, P3H3, CALCB, PDHA2, CACNA1G, CREM,
ZFP91, SMIM5, CELA3B, DUS2, TRO, IQSEC2, FOXO3, SPINT4, PRAMEF26, IL24, TPGS1, MFAP2, KRTAP1-3, PDGFRB, CTSL, FAABTP, GPR173, PCSK5, PDE6D, TAF1A, PRKG1, PDE6A, SCN4A, E2F8, PTBP2,
B3GALT1, FER, VAV1, PPIAL4H, KLF1, RAB40A, NTSR2, MARK3, FAM120C, RPL10L, MED25, POLE, ST8SIA3, HOXB8, SLC35F5, OPN1MW3, KRT20, CALML4, SRY, PMFBP1, ETV3, CCNL1, PSG11, CDC25A, CCDC15

Decreased expression (726):
MSMO1, DDIT4, TARBP1, UQCR10, KHDC4, TNIP1, TCTA, TIMM9, AKAP11, CPNE3, ADI1, CLTC, RNF167, DSG2, COG7, COG2, LDHD, PSME1, UBE3C, GTPBP8, TM9SF3, HSD17B11, TES, NCOA4, HMGCR,
PRSS8, YME1L1, HMGCS1, GRWD1, TRIM16, FPGS, CDC25B, INSIG1, HACD3, PTGES, NFKBIA, NLRP4, NUP133, SNX6, ATP5PB, SUCLG2, ARFIP2, FNTA, NNT, GNAS, GSTK1, LYPLA1, MRPS33, MDH1, DYNLT3,
MRPL3, THOC7, ARPC5, COX5A, OXA1L, CCNB2, UQCC1, COG4, ANKRD10, ZZZ3, STUB1, IARS2, PRCP, ITGAE, SGK1, TUFM, S100A4, NDUFA3, SYNE2, PARP4, CSTF3, CNIH1, ASCC3, ANAPC1, CCNB1IP1,
SEC61A1, RPL36, DHRS7, C2CD5, JTB, C1QBP, SLC25A11, UQCR11, LETMD1, HEATR1, ACTR1B, CASC3, REPIN1, CHMP4B, HINT1, PRDX5, DYNC1I2, RAB5IF, EPB41L4B, GOLGA7, ATP5MC3, NIPSNAP1, XPC, BCAS3, AUH,
TM9SF2, TXNDC9, PTCD3, LOC128966570, UNC50, SEMA4D, SREBF1, DNM1L, TMEM265, TFB2M, LRBA, GIPC1, CCNG1, MYCBP2, RTRAF, KIF14, PIGK, ESRP2, TUBA4A, CEBPA, PPA1, SESN1, MAP2K1, SRPRB, IARS1,
MSRB1, SUN2, ZDHHC6, SNX5, MTHFD1, STXBP2, NRIP1, GTF3A, UFM1, SH3YL1, TRAPPC3, RPS27L, SYPL1, FHIT, GMPR2, DHX29, CYFIP2, GYS1, CKAP2, UQCRQ, CHI3L2, FBXO34, CCNI, SACM1L, OXCT1,
PRKAG1, MRPS16, SLC41A3, NACC2, EEIG1, FASN, ARPP19, ACSL3, RDH11, ACTR10, NHP2, PGAM4, EIF4EBP3, EEF2, TOP2A, POLR2M, TMEM165, POGK, PUM2, EYA4, ARL6IP5, ABCE1, VTA1, CRTAP, DCK,
MRPS27, NPR2, NEK7, GANAB, GNG10, UBL3, ALG6, CST3, NDUFS1, PGM1, HACD1, MYC, PPA2, IFIT5, MRPL33, TMEM43, MPHOSPH8, TSC22D3, CRYL1, BMAL2, RPN2, AVPI1, ABCF3, LZTS3, MBTPS1,
RLIG1, PYROXD1, PRKCD, EPRS1, IDH1, AGL, NPDC1, MKRN2, NPEPPS, EIF3I, SLC29A2, MICU2, SPAG7, GABARAP, SUCLA2, ATP6V1A, INTS14, BTBD2, ATP6V0E1, MFF, NSDHL, TOMM20, NOL8, TRIAP1, KIF20A,
DNAJA3, OXR1, SLC5A6, PSMA3, PDHB, VAT1, TM9SF1, NFIL3, SNUPN, CCNC, CD82, HSDL2, TOMM6, SNX17, CMPK1, HOXB3, SEMA3B, TBC1D3G, ADGRE5, TMEM168, SCD, PSMD6, NLRP2B, SS18L2, WASHC4,
NCK1, CHL1, SULT2B1, WDR37, SPTLC1, RAP2C, IDI1, XPO6, MVD, APEX1, PPL, CGRRF1, COX5B, MRPS2, HGSNAT, PIK3R4, BCKDHA, SLC19A2, ACOT9, GFUS, GLB1, IPCEF1, AGPAT1, TNFRSF10B, VPS26A,
SLC30A9, ASAH1, TMEM187, ALG5, TXNRD1, PEX10, TRAK2, UQCRFS1, NDUFB1, TCEA2, CLUH, AP5M1, COASY, ZBTB11, STX16, CCT4, AQP3, CTSH, ABHD10, ANXA7, YTHDF3, CD46, DNAJC13, HLA-C, ISCU,
ZNF146, UROS, EXD2, GPX4, NDUFS2, NDFIP1, ATP5PD, LYRM2, MAPK6, PTGES2, CDKN1B, NDUFA13, LBR, ERGIC2, MPST, CDC42SE1, GNPAT, PIEZO1, TMA7, ATMIN, UTP25, RAD23B, EPHB4, THAP1, MPC1,
TDRD7, METTL18, COPZ1, CD58, FBXW4, COA3, SLC39A1, AP3M2, FASTK, TMED10, ACY1, ZNF274, CAB39, LAD1, RAB5B, PROS1, ZNF783, GAMT, TBC1D9B, PUF60, KRT14, CD81, RABEPK, LAMP2, CLIC4,
HLA-A, ORAI3, ATG9A, DENND2D, QARS1, IPPK, CAPNS1, BTN3A2, RIDA, SCAP, NAP1L4, IFITM3, CYCS, SPCS1, RANBP6, MARCHF5, IMPDH2, BSPRY, CTDNEP1, ERLIN1, MBOAT2, ATP5F1D, SLC9A8, SPG11, NELFB,
MMADHC, PHF11, NMU, ALDH3A2, APPL1, RPL22, LRPPRC, PLIN3, BAZ2B, PMPCA, PCYT2, PABPC1, SORT1, DENND10, UBE2E1, HDHD3, LYRM1, DNAJC7, SEPTIN9, TM9SF4, PTX3, E2F6, GGNBP2, GTF2IRD1, ATP5PO,
SDHC, SMYD2, SLC38A10, ACOD1, APEH, MAVS, ORMDL2, FLNB, PPID, HOXA5, CYP2A13, H2AC25, RNF220, PCYOX1L, SLC35F2, PRSS21, NDUFB2, TKT, SPG7, GCC2, MIS12, FASTKD3, MRPS35, SPPL2A, ADH5,
DCAF8, CNDP2, PLEKHB1, PIK3C2A, SDR39U1, DUS1L, TSKU, XPO1, TTC19, NSMAF, AGTPBP1, MOAP1, EFR3A, SPATS2, IDE, PHLDA3, DOLK, EIF1B, MSLN, IFRD2, EPHA1, SSR4, OXSM, AKR7A2, GLYR1,
GCDH, ARL5A, GDF15, PCNA, SIRT2, CLSTN3, BORCS6, MRPL15, PITX1, NEDD8, SCYL3, FLOT2, PIP4K2B, PISD, RMI1, PSMB8, CDC20, RPS4X, LGALS3BP, ATP5F1C, PPP1R26, RANBP2, MRPL12, RPS29, CLOCK,
TSPAN6, P2RY2, B2M, GGPS1, NUP210, ALDH3A1, NISCH, KRCC1, NDUFB11, CCDC47, CD151, SLC25A3, SRP9, CAMK2G, COX4I1, HMGCL, BST2, ATRAID, RPL30, SGPL1, HYAL2, LRRC47, SMARCD3, FBXO46, CLIP1,
SLC25A46, PPP2R3C, GRINA, PPP3CB, PRELID3B, CCDC51, EXOC1, EMC6, ARMC6, ZNF106, KYAT3, FZD6, CHPF2, USP14, PCCB, ADSS2, TRIP6, REEP5, DMXL1, URB2, PTK2, MYNN, SLC25A36, LYPLA1-TCEA1, CRBN,
STAU2, POLG2, WDR11, RPL12, TNFSF9, GHITM, TGM1, THEM6, KRT6A, NT5C2, GOLT1A, USP19, NUDT15, SLC35E2B, FKTN, MECR, CS, TOPBP1, G6PC3, CRK, COX10, TZMP1, IL1RAP, BZW1, LY75-CD302,
NPC2, CDK8, TOR1AIP1, SORL1, WNT10B, RPS27A, UGP2, USP25, CCDC6, RSRP1, DAG1, H3-3A, SPRR1B, PSMD7, ESD, GALNT11, AP1M2, OXLD1, ST6GALNAC2, DPY19L4, WDR5B, TASOR, OLA1, OXSR1, ATP6V1H,
NIT2, MGAT4B, FOXC1, WDR12, TPCN1, DPYD, TTC13, SIAH2, NPLOC4, AFG3L2, PFKP, SEMA4A, CR2, MRPL46, RPL9, CAPN7, RPS9, CDK18, GYG1, ALDH18A1, NMRK1, ZFAND1, VAPA, THNSL2, CALR,
NPIPB5, PRPS2, STK11, TMOD3, SELL, ERCC3, ADSL, GOLPH3L, DLST, ABHD2, GET3, SLC31A1, PRPF4, SPTBN2, MAP2K2, ACTG1, POLR2B, IL32, CAP1, POMP, RAB3GAP2, ANKRD46, SLC16A3, TIA1, NOC3L,
RPRD1A, MGST2, IPO4, SLC2A6, COPB1, BTBD1, DENND4C, RPL19, SKP1, RBM47, UBXN6, COX7C, SLC47A1, TRPC4AP, POLR3E, PRUNE1, DNM2, SLK, TBC1D4, VAMP7, PCDHB16, TIMM13, ALDH9A1, VDAC1, SLC35D2,
CDK5, DIAPH1, ALOX15, COXFA4, NECAB3, SLC1A5, FCER2, POMK, CCR7, BTAF1, MTMR6, CTPS1, ADORA2B, PAM16, SELENOF, NXT1, DHTKD1, CYP51A1, RAN, TSNAX, H2AZ1, MRPL17, TMEM258, N4BP2L2, EXTL2,
RHCG, HPS6, INTS5, AK4, SEC11A, YIF1A, LOC128031832, ABCB6, SDHB, UGGT2, VPS45, SLC6A14, MTDH, RPRD2, SLC11A2, HAX1, SERPINA2, SATB1, LAMC1, MRPS14, MARCHF7, NOP10, ITGAV, S100PBP, PDF,
PRRG4, CMTM6, PRDX4, PTPN3, PRMT1, LTBR, SLC35A5, FSTL3, CCSER2, ZNF646, MTREX, CXCL13, COX6B1, CALM2, WDR18, GMCL1, GMFB, UBP1, ASPM, TIMM8B, ACOT8, TMPRSS11D, ATP5MJ, GPSM2, TGDS,
KRT17
